# CEP72

Organism: Homo sapiens
Source: Harmonizome dataset CM4AI KOLF21J CRISPRi Gene Perturbation Atlas
Set type: gene perturbation
Association: gene-gene perturbation associations by differential expression of gene A following perturbation of gene B
Measurement: gene expression by RNA-seq

centrosomal protein 72kDa. The product of this gene is a member of the leucine-rich-repeat (LRR) superfamily of proteins. The protein is localized to the centrosome, a non-membraneous organelle that functions as the major microtubule-organizing center in animal cells. [provided by RefSeq, Jul 2008] (NCBI Entrez Gene Database, 55722)

Increased expression (249):
MAGEA4, ATP1B4, FLI1, HAS1, PTGER1, BET1, MAGED4, LRRC63, BFSP2, ATOH7, PTGS2, GABRA4, PAX7, PDYN, DGAT2L6, GLYAT, UNC13C, PNMA5, GRXCR2, PCDHGB3, OR10A6, SH2D6, CABS1, MYO1G, HMX1,
HIC1, ZC3H11B, SPIN3, FOXG1, MEIOB, CDC14C, SERPINC1, PADI6, RNF145, AMDHD1, OR10G3, DBH, PRG2, SLC22A7, FGF5, FGF9, CYP4B1, HRG, SOST, RHOJ, AMIGO3, CD34, PITX1, TGM5, TXNDC8,
LY6S, MYH6, RHCG, OR1C1, XKR3, OR51M1, GATA4, SLC22A8, CSF3, ROPN1, LRRC73, CLDN16, ROPN1B, SPEGNB, CFAP276, STPG3, DEFB131B, CPLANE2, CCDC198, CPHXL2, SQOR, ERVW-1, GIPC3, PABPC1L2B, RGS22,
NR0B1, OR2A1, ACR, P2RY6, PIGZ, CD274, FAM180B, IZUMO3, SERPINA11, FCGR1A, SPINK4, DMP1, CCDC17, CCR9, KCNT1, SLC9A2, RUNX3, RNF113B, DSG1, FAM43B, CHRD, TRIM67, LGALS7B, CABP4, CCL25,
LCT, ITGB3, SMR3B, EBLN1, RAD51AP2, DQX1, MAMDC4, BTNL2, TG, ZC3H12D, TMEM132D, ZNF132, RBBP8NL, AGAP2, CLIC2, C7orf33, CLIC5, TPPP3, AQP9, CEL, SPATA31E1, SEC14L2, PPP1R14D, ANKS4B, SVOP,
CHRNA6, SPATA9, FSHR, ZNF841, TTC9B, SAMD7, PCP2, SPEF1, PRM1, SLC6A13, HLA-DQA1, CPA2, HK3, FAM209A, ZNF596, PSMA8, PATE2, SLITRK1, FKBP1C, CHST5, FAM25C, PRR15L, CXorf49C, TRIM29, SLC17A3,
OR56B1, ITGAL, TRPM8, LAMP5, AQP1, CFB, MAEL, OR11G2, PCDHGA2, OR13A1, PRSS53, SLC25A34, CSNK1A1L, OPTC, CCDC154, PCDHGB4, PCDHAC1, PCDHAC2, OR9Q1, OPALIN, FOSB, DDI1, ERBIN, ACP4, PRDM14,
NPC2, TRMT10C, TPM4, CLN8, RENBP, SLC6A16, KLHL12, POLR3D, RAD50, RNGTT, NSUN5, ZMYND12, ARHGEF33, DIS3L2, RIOK1, XTBD1, NKAIN3, TUBGCP4, ZFYVE19, LRRC43, UBE2L5, CSNK1E, EGR1, TRIB3, GRHL2,
GPSM2, YY1, CARD11, CDCA7L, GSTO1, LRMDA, FNDC3A, CCAR2, TCEAL5, KDM3B, GSTA4, NXF1, RMI2, ZNF350, MMRN2, SAXO4, RASD1, AMIGO1, INKA1, SLC10A4, AXDND1, TSSK6, CD96, FBXO48, PER3,
POMC, EVA1B, ARHGEF18, CDCA5, ZNF595, ZNF674, CXXC1, N4BP2L2, OGDHL, LSM14B, SLC16A13, RNF40, SLC27A4, CDK19, SREK1IP1, PARD6A, VPS35, TRIM71, GBE1, DYM, DENND4C, PAMR1, XRCC4, EPS8

Decreased expression (116):
- GDPD3 (glycerophosphodiester phosphodiesterase domain containing 3)
- FAM47E (family with sequence similarity 47 member E)
- NLRC3 (NLR family CARD domain containing 3)
- CALR3 (calreticulin 3)
- LINC02560 (long independently transcribed non-coding RNA 2560)
- SUMO4 (small ubiquitin like modifier 4)
- BARX1 (BARX homeobox 1)
- CALY (calcyon neuron specific vesicular protein)
- FAM107A (family with sequence similarity 107 member A)
- AHSP (alpha hemoglobin stabilizing protein)
- LMO2 (LIM domain only 2)
- APEH (acylaminoacyl-peptide hydrolase)
- TPPP (tubulin polymerization promoting protein)
- CASS4 (Cas scaffold protein family member 4)
- FABP12 (fatty acid binding protein 12)
- FOXJ1 (forkhead box J1)
- GIPR (gastric inhibitory polypeptide receptor)
- ITIH6 (inter-alpha-trypsin inhibitor heavy chain family member 6)
- THEMIS (thymocyte selection associated)
- LOC124904542 (uncharacterized LOC124904542)
- ANXA1 (annexin A1)
- PEAK3 (PEAK family member 3)
- KCNIP3 (potassium voltage-gated channel interacting protein 3)
- ARHGEF15 (Rho guanine nucleotide exchange factor 15)
- MEI1 (meiotic double-stranded break formation protein 1)
- TMPRSS6 (transmembrane serine protease 6)
- EDAR (ectodysplasin A receptor)
- PNLIPRP1 (pancreatic lipase related protein 1)
- PCDHA7 (protocadherin alpha 7)
- TMEM229A (transmembrane protein 229A)
- OR2A5 (olfactory receptor family 2 subfamily A member 5)
- HLF (HLF transcription factor, PAR bZIP family member)
- HCRTR1 (hypocretin receptor 1)
- STING1 (stimulator of interferon response cGAMP interactor 1)
- DCAF4L1 (DDB1 and CUL4 associated factor 4 like 1)
- GJB5 (gap junction protein beta 5)
- DCAF12L1 (DDB1 and CUL4 associated factor 12 like 1)
- GAGE10 (G antigen 10)
- BHLHA15 (basic helix-loop-helix family member a15)
- KISS1 (KiSS-1 metastasis suppressor)
- GOLGA8N (golgin A8 family member N)
- TBXA2R (thromboxane A2 receptor)
- PLCD4 (phospholipase C delta 4)
- H2BC12 (H2B clustered histone 12)
- ADARB2 (adenosine deaminase RNA specific B2 (inactive))
- SEC14L6 (SEC14 like lipid binding 6)
- NASP (nuclear autoantigenic sperm protein)
- TBC1D9 (TBC1 domain family member 9)
- MANF (mesencephalic astrocyte derived neurotrophic factor)
- SCN1A (sodium voltage-gated channel alpha subunit 1)
- BMP1 (bone morphogenetic protein 1)
- HMCES (5-hydroxymethylcytosine binding, ES cell specific)
- LARP7 (La ribonucleoprotein 7, transcriptional regulator)
- SLCO4C1 (solute carrier organic anion transporter family member 4C1)
- HDX (highly divergent homeobox)
- VSTM5 (V-set and transmembrane domain containing 5)
- LAT (linker for activation of T cells)
- NIP7 (nucleolar pre-rRNA processing protein NIP7)
- OTUD1 (OTU deubiquitinase 1)
- METTL23 (methyltransferase 23, arginine)
- MXD3 (MAX dimerization protein 3)
- CAV3 (caveolin 3)
- IFIT1 (interferon induced protein with tetratricopeptide repeats 1)
- IGF2BP1 (insulin like growth factor 2 mRNA binding protein 1)
- MAU2 (MAU2 sister chromatid cohesion factor)
- ARMC7 (armadillo repeat containing 7)
- SEC24C (SEC24 homolog C, COPII component)
- GOLGA6L10 (golgin A6 family like 10)
- FAM171A1 (family with sequence similarity 171 member A1)
- ALG8 (ALG8 alpha-1,3-glucosyltransferase)
- LYST (lysosomal trafficking regulator)
- VMAC (vimentin type intermediate filament associated coiled-coil protein)
- FKBP9 (FKBP prolyl isomerase 9)
- PCSK9 (proprotein convertase subtilisin/kexin type 9)
- TMEM185A (transmembrane protein 185A)
- TXNDC15 (thioredoxin domain containing 15)
- CCDC184 (coiled-coil domain containing 184)
- ARHGAP11A (Rho GTPase activating protein 11A)
- ARHGEF1 (Rho guanine nucleotide exchange factor 1)
- ALDH2 (aldehyde dehydrogenase 2 family member)
- CEP72 (centrosomal protein 72)
- LRRC39 (leucine rich repeat containing 39)
- SLC4A9 (solute carrier family 4 member 9)
- FKBP1B (FKBP prolyl isomerase 1B)
- ARID1A (AT-rich interaction domain 1A)
- BCL9L (BCL9 like)
- FNDC5 (fibronectin type III domain containing 5)
- ARMC2 (armadillo repeat containing 2)
- BICD1 (BICD cargo adaptor 1)
- ZCCHC14 (zinc finger CCHC-type containing 14)
- ZNF81 (zinc finger protein 81)
- UBXN11 (UBX domain protein 11)
- WDR47 (WD repeat domain 47)
- HTRA3 (HtrA serine peptidase 3)
- CUBN (cubilin)
- ASS1 (argininosuccinate synthase 1)
- PCYT1A (phosphate cytidylyltransferase 1A, choline)
- DOCK1 (dedicator of cytokinesis 1)
- CELSR2 (cadherin EGF LAG seven-pass G-type receptor 2)
- CRYM (crystallin mu)
- ARID1B (AT-rich interaction domain 1B)
- ARMCX1 (armadillo repeat containing X-linked 1)
- CEP85L (centrosomal protein 85L)
- STEAP1B (STEAP family member 1B)
- PLEKHA6 (pleckstrin homology domain containing A6)
- APOC1 (apolipoprotein C1)
- TRIM2 (tripartite motif containing 2)
- VPS37A (VPS37A subunit of ESCRT-I)
- APOBEC2 (apolipoprotein B mRNA editing enzyme catalytic subunit 2)
- ADRA2C (adrenoceptor alpha 2C)
- TCEANC (transcription elongation factor A N-terminal and central domain containing)
- ADAM15 (ADAM metallopeptidase domain 15)
- GEMIN5 (gem nuclear organelle associated protein 5)
- CNTD1 (cyclin N-terminal domain containing 1)
- ZSWIM8 (zinc finger SWIM-type containing 8)
- DGKZ (diacylglycerol kinase zeta)
